SA-85901
Homo sapiens, Enrichr library LINCS L1000 Chem Pert Consensus Sigs

Set type: genes differentially expressed after treatment with a drug or compound
Resource: https://maayanlab.cloud/sigcom-lincs/#/Download

Up-regulated or higher (242):
ARHGEF12, IRS1, SPRY1, APOB, TPSB2, RBX1, AGR2, HPGDS, KANK2, AHR, EPHA4, CCDC85B, CES1, QPRT, TP53I3, SASH3, NRCAM, S100A8, SPARCL1, CHN2, PLA2G15, MUC5AC, TLE1, TF, CD99,
FGG, TIMM8B, TMEM14B, MS4A4A, SRPX, GPX2, C5, NES, ADGRL2, BTBD1, UBE2C, NCAPH, SLC19A2, AFP, MAOA, BPIFA1, LAMB1, CLIP3, HACD1, GTF3A, DLK1, GNMT, TSPAN5, LGALS3, APOH,
RAMP1, GREB1, EPS8, MTERF3, ZMIZ1, CP, SERPINF1, LY86, SYNM, HOMER1, TGFB1I1, DPYD, APOBEC3G, PPP1CB, ZNF652, VPREB1, NUDT11, CD53, SLC25A14, GNAS, CPA3, ENOPH1, TNS3, NDUFB1, LMNB1,
APOA2, HLA-DMA, PDLIM3, REG1A, MEIS2, AKR1C3, NCAPD3, KCTD12, DKK1, TTR, AHSG, FHL1, PXMP4, APOC2, NIPSNAP2, NPY, LCN2, SMYD2, PLVAP, CYTL1, AKR1C2, PHF20, GALC, RPS4Y1, FCGRT,
CDK2AP1, TM4SF4, RAB33A, THSD7A, PLTP, ANKRD49, SLC37A4, LSM5, ANXA4, CNPY3, FCGBP, CENPU, HMGB1, ACTG2, HP, HDAC9, GMFG, BAG2, F13A1, APOD, INAVA, TRIOBP, KRT23, TSPAN7, PLN,
SST, KDM5D, MRPL57, RBP1, WWC3, MAGED1, AKR1C1, RBPMS, GPX7, ARPC2, DMBT1, VPREB3, ADH1B, ITGAV, S100P, KRT10, PTN, SLC27A3, COL6A1, SERPINA3, BCHE, HMBS, DES, ARHGDIB, TSPAN8,
SCAND1, MDK, MYH11, HMGXB4, TGFBR2, CAP2, MXRA7, AGT, TRAPPC4, FUCA1, ACSL1, IGFBP5, ZNF423, GSTM3, COCH, C7, MUC5B, PFN2, FEZ1, LMO4, POLE2, A2M, CTSH, PDGFC, LMO3,
PUDP, FGB, ORM1, FGA, HLA-DMB, GSDME, FGL1, HOPX, ATP5MG, SP3, ARHGEF3, MICALL1, USP13, HHEX, RGS5, SUCLG2, CTSL, ST6GAL1, CXCL8, MAN1C1, ARAP3, SLPI, GYG1, PLCB1, GMPS,
PPP2R3C, MEIS1, ALB, SUV39H1, CADM1, LAMC1, PRDX4, NPTX2, HS2ST1, SLC35F2, SPINK1, TMX4, PER2, DPM3, COL6A2, ADH5, AURKA, VSIG4, PSMB8, FABP5, RALGDS, SCG2, RAP2A, NR2F6, DLC1,
C2CD5, PRKCB, COX7B, TPSAB1, GALNT7, HPGD, VPS11, UBL3, TESC, CHRDL1, SNRPG, ENC1, PNMA1, CD200, CD48, MGP, SLC24A3

Down-regulated or lower (243):
ACADVL, AK2, ALDH2, ALDH8A1, ANKLE2, ANKRD10, ANXA1, ANXA3, AOC1, ARPP19, ASCL1, ASNS, ATF3, ATP6V1A, AZGP1, BBOX1, BEX3, BGN, BIRC3, BMP6, CBLB, CCNB1IP1, CD164, CD55, CD59,
CDC37, CDH2, CDH3, CDKN1A, CEACAM8, CEMIP, CHAC1, CLC, CLDN3, CLDN7, CLIC4, CLU, COL10A1, COL11A1, COL16A1, COL3A1, COMP, CSTA, CTH, CXCL11, CXCL12, CXCL6, CXCL9, CYB561, CYB5R2,
CYP27B1, CYP4A11, DDIT4, DNAJA1, DNAJB1, DNAJB9, DNAJC12, DSE, DSP, EIF5A, ELOVL4, ENO1, EPB41L3, EPCAM, EPS8L2, EREG, ESRP1, FAM13A, FBLN5, FBXO2, FCER1A, FCN1, FGL2, FIS1, FMO1,
FOSL1, FOXC1, FSCN1, GCH1, GHITM, GIMAP4, GOLGB1, GRN, GSTA1, GZMA, HBP1, HECA, HMG20B, HMGA1, HMOX1, HOXB6, HOXC10, HOXC6, HSPA1A, HSPA2, HSPA4, HSPA6, HSPD1, HTATIP2, ID4,
IFI27, IFIH1, IFNGR1, IFRD2, IL15, IL1A, IL32, IL6, INHBA, IRF8, ISG20, ITGA6, ITK, JUNB, KDELR1, KLF6, KRT18, KRT7, LAMP3, LARP4, LETMD1, LGMN, LIMA1, LOX, LRRC15,
LRRC19, LTA4H, LTB, LUM, MAGEA4, MALL, MAN2B1, MAP7, MBOAT7, MCL1, MCOLN1, MFAP2, MFSD12, MMP1, MMP10, MMP11, MMP3, MRPS30, MSN, MXI1, MYL10, NEBL, NFATC3, NQO2, NR4A1,
NR4A2, NTRK2, OAT, OAZ1, PAWR, PCK1, PCK2, PCSK1, PDE4B, PFKFB3, PGAM1, PIEZO1, PILRB, PIP, PITRM1, PLAT, PLEKHA1, PLEKHJ1, PLPP2, PNPLA6, POLG2, PON3, POSTN, POU4F1, PPA1,
PPBP, PPP1R15A, PRKCSH, PRPF31, PRSS8, PSAP, PSAT1, PTBP3, QPCT, RALB, RCAN1, RETREG1, RNF167, RPL10, S100A12, S100A14, SAMD9, SAT1, SCGB2A2, SCNN1A, SELE, SEMA6A, SERPINB2, SERPINB5, SGK1,
SH3BGRL3, SHC1, SHMT2, SLC12A1, SLC16A1, SLC17A3, SLC1A1, SLC25A28, SLC27A2, SLC39A14, SLC39A6, SLC3A2, SLC7A11, SOD2, SPINT2, SPTLC2, SQSTM1, SRD5A1, SULF1, TAC1, TALDO1, TCEAL9, TFEC, TFF1, TFPI2,
THBS1, THBS2, TLR4, TMEM135, TMEM176A, TMEM176B, TNFAIP6, TNFRSF11B, TPBG, TPD52, TRIP10, UGT2B28, USP18, VCAM1, VNN1, YES1, ZDHHC11, ZNF586
